Rofecoxib-3 mg/kg in Corn Oil-Rat-Liver-1d
Rattus norvegicus, Enrichr library DrugMatrix

Set type: genes differentially expressed in rat or human cells and tissues after a compound
Resource: https://ntp.niehs.nih.gov/drugmatrix/

Up-regulated or higher (352):
A2m, Aadac, Acadl, Acads, Acox2, Acp2, Acsl4, Acsm2, Acta2, Adgre5, Adh1c, Afg3l2, Aif1, Akr1d1, Akr7a3, Anapc5, Anxa1, Apoa1, Apoa2, Apoc1, Arl1, Asgr1, Asns, Atp5f1d, Atp5mc1,
Atp5pb, Atp5po, Atp6ap2, Atp6v1f, Avpr1a, Babam1, Bcas2, Bckdhb, Bsg, Btf3, C1qa, C1qb, C1qbp, C1qc, C1s, C2, C4bpa, C4bpb, C5h1orf210, C9, Ca3, Calm2, Canx, Capg, Carhsp1,
Cars1, Cavin3, Ccl5, Ccl6, Cd14, Cd302, Cd53, Cd74, Cdc42, Cdk1, Cept1, CES5, Cfl1, Churc1, Cib1, Clec4a3, Clec4f, Cmc1, Cmpk1, Col4a1, Copz1, Cotl1, Cp, Creg1, Csad,
Ctla2a, Ctss, Cxcl1, Cxcl10, Cxcl9, Cycs, Cyp2c22, Cyp2c6, Cyp51, Dars1, Dcn, Dctpp1, Ddx27, Decr1, Dhrs11, Dnaja2, Dnajc9, Dram2, Dusp11, Dynll1, Eef2, Eif4ebp1, Emc3, Erp29, Fads2,
Fahd2a, Fcgr3a, Fkbp11, Fkbp1a, Fxyd2, G0s2, G3bp2, Gamt, Gars1, Gbp2, Gda, Gdi2, Gemin6, Gk, Glyatl2, Gmfg, Golga7, Gpnmb, Grpel1, Gsta2, Gsta3, Gys2, Hacd2, Hacl1, Hadh,
Havcr1, Hck, Hmgb2, Hmgcs1, Hmgn1, Hmox1, Hnrnpk, Hopx, Hpn, Hprt1, Hsd17b6, HSD3B, Hsd3b7, Hspa5, Hspa8, Hspe1, Iah1, Iars1, Idi1, Ifngr1, Igfbp3, Immt, Ipo7, Irf1, Junb,
Kifc1, Pnp, Klkb1, Lage3, Lamp2, Lamtor2, Lcat, Lcn2, Lgals3bp, LOC100910973, LOC120101643, LOC498277, LOC685548, LOC690768, Lrp11, Lsr, Ly86, Lyve1, Lyz2, Macroh2a1, Mal2, Marchf6, Mat1a, Mbl1, Mdh2,
Mgmt, Mpc1, Mpst, Mrpl16, Mrps11, Mrps12, Mrps24, Mrps25, Mrps27, Mst1, Mtarc1, Mtarc2, Mtch2, Myadm, Myd88, Ndufa10l1, Ndufa5, Ndufb10, Ndufb8, Nedd8, Nipsnap1, Nipsnap3a, Nme1, Nme2, Npm1,
Nqo1, Nr0b2, Nr1h4, Nudt21, Nupr1, Olig1, Orm1, Osgin1, Ostf1, Pdia3, Pdia4, Pemt, Pfkfb1, Pgam1, Pggt1b, Pgrmc1, Plaat3, Plac8, Plau, Plg, Plrg1, Pnrc1, Pnrc2, Polr2g, Ppm1a,
Prdx4, Prodh2, Prxl2b, Psma1, Psma2, Psma4, Psma5, Psma6, Psmb10, Psmb3, Psmb9, Psmc1, Psmc2, Psmd2, Psmd6, Psme1, Psme2, Psph, Pttg1ip, Pxmp4, Rab38, Rack1, Rbp1, Rdh5, RGD1309362,
RGD1563521, RGD1564906, RGD1565157, Rnasek, Rnaset2, Rnf128, Rnf5, Rpl10, Rpl10a, Rpl18, Rpl39, Rpl6, Rps10, Rps11, Rps19, Rps20, Rps3a, Rps6, Rpsa, RT1-Da, RT1-DMa, RT1-DMb, S100a9, S100b, Sc5d,
Sccpdh, Scp2, Sdf2l1, Sec11a, Sec11c, Selenof, Selenop, Selenow, Serpina10, Serpinb9, Serping1, Shfl, Skap2, Slc10a1, Slc22a7, Slc3a2, Slc40a1, Snrpel1, Snx5, Sod1, Sod2, Spcs3, Srd5a1, Srsf11, Ssr2,
St3gal6, Stap2, Stat1, Stat3, Stmn1, Sub1, Sult1b1, SULT1C1, Sult1e1, Swi5, Tacr1, Tagln2, Tarbp2, Tardbp, Tbca, Tfam, Timm13, Timm23, Timm8a1, Tm4sf4, Tmed10, Tmed2, Tmem14c, Tmem176a, Tmem205,
Tmem223, Tmem97, Tnfrsf9, Tpm4, Trim5, Trir, Ttc1, Tubb4b, Tubb5, Txn1, Txnip, Tyrobp, Ube2l6, Ubl3, Ugdh, Ugt2b15, Upb1, Uqcc2, Uqcrc2, Vim, Vps25, Xylb, Yipf1, Yipf5, Ywhah,
Zfand6, Zfp36l1

Down-regulated or lower (248):
Stard10, Agxt2, Gnmt, Bach1, Nme3, Kcna2, Ahcy, Mvk, Sult1a1, Crym, Acaa1b, Tst, Mgst1, Tuba1b, Rpl23, Asic3, C18h18orf32, Cela1, Cxcl12, LOC120102456, Nit2, Slc25a30, Akr1c14, Cyp3a18, Abcb11,
Adra2b, Rbm10, Ndfip1, Smpd1, Apoa5, Pfdn1, Dgat2, Zfp354a, Lypla1, LOC302085, Nptxr, Eif4g2, Bri3, Acsl1, Rpl32, Adipor2, Comt, Copb2, Ldha, Azgp1, Smagp, Cmbl, Serpind1, Cdc50a, Serp1,
Psmd3, Fth1, Inmt, Cpb2, Kmo, Ei24, Cfi, Sdhb, Gbe1, Usp3, Khk, Banf1, Slpi, Serpina3m, Aox1, Urah, Cox5a, Ces1c, Pccb, Vps29, Amfr, Fetub, Lipc, G6pc1, Icam1,
Abcc6, C3, Smad5, Fyttd1, Rdh16, Hao2, Dhrs1, Cisd1, Itih3, Acaa2, Grhpr, Map2k5, Fads1, Popdc2, Aldh3a2, Slc25a25, Rmnd5a, Rbis, Glod5, Pon1, Acox1, Cyp2e1, Mrps5, Uso1, Prph,
Atp5mc2, Tmub1, Lactb2, Nap1l4, Tcp1, Crot, Fbxw5, Kmt2b, Isca2, Gpat4, Rhot1, Napa, Tnf, Gstm1, Insyn1, Rbm8a, Cyp7a1, Fabp7, Lrp1, Chpt1, Tpt1, Cyp2c11, Diaph1, Pecr, Prdx1,
Psmb4, Pon2, Adtrp, Hectd1, Mgat3, Dusp2, Fmo1, Perp, Cul3, Nlgn2, Pigr, Rab11a, Phb2, Msrb1, Atp6v0b, Atp5f1c, Os9, Capn15, Pts, Echdc2, Hmga2, Ctdsp1, Rab17, Psmg1, Wfdc2,
Abcc2, Cyb5a, Apcs, Gjb1, Sumo3, Ftcd, Pkdcc, Cpn1, Plpp3, Ssx2ip, Ugp2, Stmp1, Cth, Hmgcr, Insig2, Prpsap2, Zc3h15-ps3, Fmo3, Tat, Tmem50a, Dapk1, Pck1, Papss2, Vmp1, Hnrnpm,
Mvd, Rps15, Rps17, Tmem150a, Katnbl1, Mrps7, Sert1, Hsd17b2, Pabir1, Nsdhl, Iftap, Trap1, Adora3, Abhd14b, Aldh6a1, Pah, Slc22a18, Fgb, Pxmp2, Mfsd2a, Eif5, Fbp1, Amacr, Hrg, Rnase4,
Rps8, Vps51, Tsku, Cops9, Pbld1, Eef1b2, Dpys, Msmo1, Slc39a4, Cldn3, Ppp4r3a, Acadm, Rarres2, Alb, Rcl1, Eci3, Acly, Nrep, Tmem256, Baat, Hspb3, RGD1561181, Spp2, Dus1l, Ebp,
Zfhx4, Sds, Nit1, Pklr, Ang, Ndufb11, Cyp3a23-3a1, Atp5f1a, Med1, Fabp1, Mrps35, P4hb, Stac3, Gstt3, Ghdc, Rida, Fasn, Glul, Crem, Nr1h3, Numb, Vkorc1, Cyp4f6
